# BRD-U82589721_-666_HT29_6.0_h_10.0_um

Organism: Homo sapiens
Source: Harmonizome dataset LINCS L1000 CMAP Signatures of Differentially Expressed Genes for Small Molecules
Set type: small molecule perturbation
Association: gene-small molecule associations by differential expression of gene following small molecule perturbation
Measurement: gene expression by L1000 assay

Increased expression (71):
1060P11.3, ABHD4, ACKR3, ADCY9, ADH1B, AKR1C3, ALB, ASPN, ATP6V0E2, AZU1, CDH1, CDKN1B, CEMIP2, CETN2, CTSG, CXCL10, CYP4B1, DEFB1, EGFL6, EPHX1, EXPH5, F13A1, FOLR1, FUCA1, FZD5,
GAS1, GFPT1, H1-2, H2AC6, H2BC10, H2BC12, H2BC12L, H2BC21, H2BC4, H2BC5, H2BC6, H2BC7, H2BC8, H2BC9, H3C10, HHEX, HLA-B, HMGN5, HSD17B11, IGF1R, IRS2, KDM3A, LAMP1, LAMP2, MAPT,
MEIS1, MFAP5, MXI1, MYB, NQO1, OAT, OPTN, PBX3, PDGFRL, PTGER4, QPRT, RTN3, SEC14L1, SFRP4, SLC39A6, TCF7L2, TMEM50A, TNNT1, TPP1, WNK1, WT1

Decreased expression (58):
IGSF6, SCRG1, PWP1, EMP1, FAM216A, ENC1, AURKA, CCNA2, IER3, PRKACB, MET, TBL2, DHRS2, CSE1L, SRSF7, MAT2A, POLE2, LBR, SH3TC1, INPP1, GRWD1, ALDH1A3, EIF2S1, FHL2, TSEN2,
N4BP2L2, RGS2, TEX10, LPXN, DIMT1, SLC16A3, ATP1B1, HSPA8, SMAGP, UPP1, AQP3, MYC, KCTD12, AMIGO2, CD58, RAE1, ODC1, SDC4, IL13RA2, VAPB, EPHA2, RFC3, MIOS, FOSL1, ABCE1,
TM4SF1, ZWILCH, CX3CR1, STAMBP, SRSF3, HOMER1, ANXA1, PHLDA1
